Gene list: Chip-Seq Kmt2D-Silenced Metastatic Melanoma GSE71854 1
Species: Homo sapiens
Database: Enrichr library RNAseq Automatic GEO Signatures Human
Study: GSE71854
Set type: genes differentially expressed between conditions of a GEO RNA-seq study

Up-regulated or higher (250):
ACSL4, ADIPOR1, ALG10B, AMZ2, APBB1, APOBEC3B, AQP3, ARFGAP2, ARHGAP33, ARHGAP35, ARL6IP1, ARL6IP6, ARPC5, ASF1B, ATG101, ATL2, ATP8B2, AURKA, B3GLCT, B4GALT4, BARD1, BLOC1S6, BRD7, BZW2, C2orf68,
CALM3, CAMK2A, CBR3, CCND3, CDC20, CDC25C, CDCA5, CDCA7, CDCA8, CDIPT, CDK15, CDKN2C, CDKN2D, CDT1, CEBPG, CERK, CERS6, CHD3, CIPC, CIRSR, CIT, CLINT1, CNOT11, CSRP1, CUTC,
DBI, DCAF12, DENND6A, DET1, DHFR, DNAJC10, DNM1, DPYSL3, DSN1, DTL, DUSP14, E2F1, ECE1, EDEM1, EGLN2, ELK4, ENDOD1, EPS15, ERMP1, EXO1, EXOC8, FABP3, FAM111B, FAM234B, FAM3C,
FAM91A1, FBXL3, FCF1, FEN1, FERRY3, FGFR3, FIRRM, FMR1, FTH1, FZD1, G3BP1, GAL3ST4, GCH1, GCNT2, GINS3, GLUL, GMNN, GMPR, GOLGA3, GOLGA7B, GOLM1, GPSM2, GPT2, GTF2IP4, GTPBP4,
HDGF, HIRIP3, HMGB2, HMGCR, HMGCS1, HNRNPAB, HSPA1B, IAH1, IDI1, IFNAR1, INSR, INTS14, IQGAP3, JADE1, JAZF1, JPT2, KIF20A, KIF2C, KIFC1, KLHL12, L1CAM, LGALS3, LNPK, LRR1, LSM2,
LTAP1, MAN2B2, MAP4K2, MAPK8IP2, MASTL, MCM10, MCM2, MCM3, MED29, METTL9, MFSD6, MIS18A, MOB4, MRPL51, MXRA7, NCAPG, NCAPG2, NCBP2, NECAP1, NEK3, NEURL1B, NR1D2, NRGN, NSMCE1, NT5DC3,
NUDT15, NUP62, NUSAP1, ORC1, PANK3, PAQR4, PCCB, PCTP, PDCD6, PDZD8, PHF6, PIK3CB, PKMYT1, POGLUT3, PPM1E, PPP3CA, PPP3R1, PRDM4, PRKAG1, PSAP, PYGB, RAB39A, RACGAP1, RAD51, RAD54L,
RAP1A, RCOR1, RFC5, RHEB, RIBC2, RNF145, RPIA, RPS9P1, RUMY2, RUMY3, SAE1, SAP30, SDHC, SDHD, SEC22C, SEC61A1, SH3BP5, SHCBP1, SIAH2, SKA2, SKA3, SLC25A44, SLC43A3, SMYD5, SPART,
SRGAP2C, SRSF9, SSBP2, STMN3, STRADB, SUDS3, SYNM, TARBP2, TBCEL, TCF19, TENT5B, TINAGL1, TMED9, TMEM18, TMEM183A, TMEM237, TNNT1, TPM3, TPPP3, TRAIP, TRAK2, TRIM13, TRIM23, TRMT6, TSC22D4,
TTPAL, UBE2M, USP1, VSIG10, WDR1, WDR76, XRCC3, XRCC5, YIPF4, YIPF6, YWHAH, ZCCHC14, ZDHHC20, ZFP1, ZFP82, ZFYVE21, ZIK1, ZMYND12, ZNF180, ZNF268, ZNF30, ZNF41, ZNF410, ZNF416, ZNF770

Down-regulated or lower (250):
DUS2, ST8SIA4, FBXW9, DDHD1, RHCG, RRP1B, IPO4, PCDH17, CDK6, ANKRD52, RGS11, RP11-95M15.2, IFT140, UXS1, MIMS2, SLC2A3, SLC61A1, ANKRD16, TRIM73, CPT2, ZCCHC18, DICER1, ZNF8-ERVK3-1, CCDC126, DNM1L,
RELB, ZNF267, DTD2, SERPINB2, HYAL3, DNASE1L2, FBXO45, MXD1, PHLPP2, SLC35H1, BTG2, ALG3, DYM, CUX1, MRPL32, BBS4, GGPS1, SDC2, COX11, GFOD2, ZDHHC9, BLCAP, FBXL19, FBXO9, TOM1L1,
LETM1, SLC8A1, DDX27, FAM222B, PEDS1, GAN, SLC10A3, SYS1-DBNDD2, PRMT6, IMPDH1, TNFRSF10B, BP-21264C1.1, SETD6, CLBA1, BRWD3, CERS5, ANKRD46, PCGF3, PSEN1, MIA3, VGLL4, TADA2B, METTL8, STX6, KLHL18,
SH3BP4, CELF1, RND3, PRMT5, CTH, TBC1D20, FDXACB1, UVSSA, PHLDA1, BRMS1L, CCDC71L, POLR3E, PNO1, ZNF783, SNAPC5, CBLB, CYB561, SNX18P12, ARL1, DNAAF2, SPATA2, ZC3H8, MFF, SNX18P26, UBXN11,
NKIRAS1, CDC37, SLC67A2, ENKUR, DUXAP8, SNX18P3, C20orf204, XYLT2, STK36, DNAJC5, LMBR1L, TMEM231, SEH1L, NOL10, CNIH1, ECE2, MORN1, SAMD10, P2RY11, TPRG1L, SLC38A7, TBC1D10C, ENTREP3, EIF2S2, HTR7P1,
C18orf32, UBE2K, SSB, ADGRE5, DAP3, ALG8, ULK1, BIRC3, CASTOR1, WBP1L, DNAL1, LSG1, DAD1, RTL8B, TMEM62, TCTN2, NIFK, REEP2, BCAT2, TSNAXIP1, PPM1F, INO80B, ARID3A, TRIAP1, GPR157,
GPR137B, SPCS3, DUXAP9, TMEM41A, PDPK2P, KDM8, MMP3, MACROH2A1, SPEF1, NSUN4, TMEM267, CREBL2, TSPAN13, SLC6A15, SYNGR2, E2F5, GNG11, CASP6, UNC79, AGPAT3, SLC9A8, MOAP1, CCNT2, PDE12, LTB4R2,
KLHL28, EARS2, SPRY4, GHDC, PLAGL2, BACH1, TFPI, CNTNAP3B, NLRX1, OTUD6B, RP11-241F15.1, GIT2, ARF3, BET1, EBPL, CXCL8, REEP3, MRFAP1, EFHC2, MOGS, ANKRD20A5P, SPHK2, FAM227A, DNAJC28, PEG10,
ZSWIM6, DIABLO, OSCP1, ZDHHC1, SLC25A45, AMN, GALNT4, RIOX2, PEX19, AKTIP, IRF2, DNAAF8, IFIH1, BKGD, TLE4, GOLGA7, RNF44, CEBPZOS, HERPUD2, REST, PCDH9, GDPD1, DYNC2LI1, RAB36, ORC5,
NADK2, RNF149, CCNB1IP1, NLRC4, RABEP2, CCNJL, CARD9, HARS2, C19orf12, DCTD, DCAF4, ANKRD34A, RAP2C, TBX4, TSEN2, ISG20L2, SYNGR3, FBXO33, FLAD1, SAMTOR, PPAN-P2RY11, AMMECR1, KLHDC3, EID1, PRTG
